Organism: Homo sapiens
Source: Enrichr library LINCS L1000 Chem Pert Consensus Sigs
Set type: genes differentially expressed after treatment with a drug or compound
Resource: https://maayanlab.cloud/sigcom-lincs/#/Download

Up-regulated or higher (248):
GRAMD4, LAMA4, TGM2, TYMS, MELK, NRGN, SOBP, RBM47, ALDH3B2, MPPED2, TRIB2, COL4A2, CNR1, NAGPA, LDB2, TNFRSF21, RNH1, VLDLR, DEPDC1, HK2, COL1A1, COL1A2, IFI44L, CALML5, THBS2,
KIF11, NRCAM, STAP2, SYCP2, INAVA, FOXF1, AK4, GINS1, UBE2S, DAAM1, PLEKHJ1, CP, GSTA4, NUCKS1, ADAMTSL3, MCM6, MTMR11, LGALS2, GGPS1, GPC3, RBM34, MAPK1, PRDX2, CDH6, AUTS2,
DLD, UTRN, ZNF83, NUSAP1, PARP1, PRKAR2B, CADM1, BNC2, TNNC1, HELLS, TOP2A, ZNF106, CCL2, MAF, FOXM1, MYH10, MAP7, PDIA3, PLEKHA5, NPR3, ASPM, DNAJA3, SERPINA1, SLN, PCNA,
TGFBI, ITGA6, STUB1, LRBA, CTSB, EPHA4, HEY1, NFATC4, TSEN34, MRPS2, DSC2, PDZK1, PTDSS1, A2M, CENPU, SPRY1, CDH5, MCM2, THEM6, KIF14, SLC25A37, TNFSF4, CHMP6, TCTN2, CBFB,
LAMP5, CASP2, EHF, GPR37, IFITM3, NEK2, CA2, CARMIL1, SSX2IP, CXADR, IGSF3, HAT1, ZNF185, SKP2, TRPS1, NETO2, POSTN, PDGFC, ITPKB, RFTN1, DHTKD1, SOX11, KIF20A, EMX2, RREB1,
RNF130, MEIS1, BST2, NID1, VCAM1, PDZRN3, SFRP1, CFI, ENC1, SPON1, GRHL2, TFAP2C, SPARC, BMP7, TCAF1, AHNAK, PCLAF, RBM38, GNAS, LPP, SPINK2, MBOAT7, EPCAM, MAN2A1, NPM1,
PITX1, CARHSP1, SLC44A4, DDX17, SERPINB5, SOSTDC1, SMAD1, TNC, PLCB1, SNTB2, NR2F1, WWTR1, LMNB1, KDM5D, NOTCH2, CENPF, AMMECR1, GBP2, HLF, HMGB2, PEA15, SORBS2, DLST, LRRC17, CDC20,
DNAJC7, ESM1, RPS4Y1, ACTN1, CALD1, TPD52L1, PDAP1, TIMM9, TUBB, VCAN, APLP2, DTL, TBL1X, COLEC12, COL5A2, OXA1L, GABRP, CLCA2, LY6E, PGAM1, ZWINT, TMSB15A, EYA2, PLPP3, GUCY1A1,
RHOBTB3, CCNF, SLIT2, EIF1AY, ALDH1A1, CD36, TMEM158, TPR, SPON2, PRC1, HIRA, CX3CL1, RAD23B, CDK2, PBX1, SCD5, CDKN2A, COL4A1, FCER1A, ZNF512B, TNNT1, DPYSL3, FN1, DCBLD2, RRM1,
MB, SDC2, NES, PEX11A, IMPA2, TM9SF3, PHACTR2, TBX3, CDS1, FARP1, ARHGEF3, MFGE8, PODXL, IGFBP5, LRIG1, NELFCD, NUTF2, MARCKSL1, NFIB, PTTG1, SHB, FKBP1A, VDAC1

Down-regulated or lower (246):
ABCC5, ACSF2, ADA, ADIRF, AGTPBP1, AIM2, AKR1C1, AKR1C2, AKR1C3, ALOX5, ALOX5AP, ANK2, ANKRD49, APBB2, APOD, AREG, ARG1, ASCL1, ASNS, ATF3, ATP1A2, AZU1, BAMBI, BCAS1, BEX1,
BIRC3, BPI, BTG2, C3AR1, CALB1, CAMP, CANT1, CASP3, CAV1, CAV2, CCL20, CCRL2, CD3D, CD55, CD8A, CDA, CDKN1A, CEACAM6, CEACAM8, CEP57, CFD, CLC, COMMD3, COX7A1, CPE,
CRISP3, CSRP1, CST7, CSTA, CTH, CTSG, CXCL1, CXCL13, CXCL5, CYP1B1, CYP51A1, DDIT3, DDIT4, DEFA4, DEFB1, DHRS2, DIPK1A, DKK1, DNAJB1, DNAJB4, DNAJB9, DNAJC6, DNMT3A, DPEP1, EIF5,
ELANE, ELOVL5, EREG, ETS2, F3, FABP1, FAM13A, FCGRT, FPR1, G0S2, GCA, GCH1, GDF15, GNAI1, GNG11, GPRC5A, GPX2, GPX4, GZMB, HAMP, HDAC9, HIKESHI, HMGCS1, HMOX1, HPGD,
HSD11B1, HSD17B7, HSPA2, HSPA8, HSPB8, ICA1, ICAM2, IDI1, IFT20, IKZF1, INPP4B, JAG1, JMJD6, KDSR, KLF2, KRT81, LCN2, LGALS3BP, LGALS4, LPIN1, LSM5, LTBP1, LYRM1, MAL, MAMLD1,
MAP1B, MARCKS, ME1, ME3, MGAM, MICB, MMP8, MNAT1, MPO, MPP1, MRPL48, MS4A3, MSRA, MT1E, MT1F, MT1G, MT1H, MT1HL1, MT1M, MT1X, MT2A, MTUS1, MYO1B, MYO6, NADSYN1,
NAMPT, NAT1, NEFH, NKG7, NMNAT2, NOTCH1, NPRL2, NRIP3, NSDHL, NT5E, OLFM4, OSER1, PCOLCE2, PCSK1N, PDE1A, PDZD8, PFN2, PIR, PLAC8, PLBD1, PLEKHB1, POPDC3, PPARG, PRG2, PRTN3,
PSAT1, PSMB8, PTPRK, PTX3, RAB32, RAB9A, RAC2, RASL11B, RCAN1, RCN1, RELB, RGS2, RHOB, RNASE2, RNASE3, RNF13, RPS27L, RPS6KA2, RUBCNL, S100A12, S100A9, S100B, S100P, SELENOW, SERPINB1,
SLPI, SNAP25, SPINK1, SRC, SRGN, ST18, STAT4, STEAP1, STEAP3, SULT1A1, SYT1, TAC1, TAGLN3, TBC1D15, TBC1D9, TCEAL2, TFDP2, TGFA, THAP10, THBD, TIMP4, TIPARP, TMEM135, TNFAIP6, TOX3,
TPST2, TSC22D3, TSPAN8, TUBA4A, TUBB2A, TUBB2B, TXNDC9, UCHL1, UGT8, UPP1, VAMP8, VAT1, WDR45, WIPI1, XCL1, YIF1A, YPEL5, ZEB2, ZIC1, ZNF423, ZNF586

Gene list: Nalbuphine
